Closantel
Homo sapiens, Enrichr library LINCS L1000 Chem Pert Consensus Sigs

Set type: genes differentially expressed after treatment with a drug or compound
Resource: https://maayanlab.cloud/sigcom-lincs/#/Download

Up-regulated or higher (250):
PDCD10 RPA3 COMMD3 PSMA6 VPS37B AKR1C3 MGP INHBB TMPRSS2 PSMB8 CA12 CCND2 PLBD1 CCL20 PLA2G12A DEPP1 SLC3A1 ZNF593 CCNB2 ITM2A GRAMD1C GAS2L1 SPCS1 ATP2B1 EPS8
CD36 TOM1L1 OAZ1 CYB5A MYLK UROD MT1F YTHDF1 GOLT1B AMDHD2 PTGES GNG12 TSPAN7 PDLIM4 BMI1 TRIM38 NADK FJX1 NCKAP1 CASP7 MEF2C TM4SF20 ELOVL5 MDK MYO6
TUBB2A APOE PCK1 S100A8 REG3A CKB YME1L1 CSRP1 NMB DCLK1 TRAPPC3 CKS2 TSNAX PPP1R1A IGFBP1 TRIM16 NR1H3 HSPA1A NRIP3 MLLT11 LCN2 DPH2 MRPL49 HSF2 EIF3I
GUK1 GPX3 MT1E PON2 BCL10 CHL1 CCDC6 RAB20 PLIN2 MCUR1 KLK6 PAK6 TPSB2 CENPU PTGDS IGFBP3 ADM PARP12 SPP1 PFKP TPSAB1 E2F2 TWF1 G0S2 TNFRSF1B
SLC4A4 WASHC4 SLC1A3 SORBS1 SMYD2 BAG2 SPA17 LAPTM5 MCTP1 CFI DDIT4 CCND1 HLA-F CHIT1 MANSC1 ACP5 PIK3R3 CAPZA2 LGALS3 PSAP NRCAM PDZK1IP1 RAMP1 STEAP1 EYA2
CASP10 BIRC3 REEP1 CLU FXYD2 ARPP19 NDP NUP37 AQP1 PSMD2 MMP7 PXDC1 BNIP3 P4HTM MT1HL1 PSMD14 VNN1 LTF S100A9 CYBRD1 BAG1 MT2A MT1M APOC2 TM4SF1
RTCB DNAJA3 TNFSF10 SOX9 AKR1B10 CHEK1 MT1G UBE2E3 ABCG2 MRTFB PMEPA1 ANXA7 RCN1 PCSK1N RNF11 SOAT1 IFRD2 ELF3 EYA1 GTPBP8 BHLHE41 HLTF CHI3L2 DAP3 IER5
FADS2 MMD MAOB MMRN1 SIX2 CAV2 CD2AP PSPH TXNDC9 PRKAG1 PRDX2 ASRGL1 APOC1 TSPAN8 BLVRB SLC30A9 DLD NSL1 ERP29 BIK MRPS16 DHRS7 RNFT2 LYRM4 DMBT1
ALDH3A1 TFDP2 GPC3 BCAT1 SERPINI1 CX3CL1 NMU TMEM14B DHX40 ABCC3 SSBP2 CORO1C NR4A2 MAFF RGS2 KIF14 SCN3A PKIG MIF CARMIL1 GRIA2 HLA-C PRKCH SLC1A1 TIMP4
MYO5C CNN3 EMX2 ENO2 NFKBIE TMC5 ORC4 TMEM14A MT1H MT1X SLC22A4 PFKFB3 LPL PUF60 NAMPT UCHL1 LYPD1 PSMB2 CALM3 KYNU GMPR ST18 RBP4 DACH1 MLF1

Down-regulated or lower (246):
ACOT9 ACTA1 ACTB ADAM10 ADCY1 ADCY9 ADGRG6 ADI1 ADRA2A AKAP17A AKT3 ALCAM ANK3 ANKRD10 ANO1 ANXA3 AREG ARHGAP44 ARHGEF40 ARMCX2 ATP2A2 ATP2A3 ATP8A1 AUTS2 BCL11A
BCL2L2 BEX1 BTBD3 C1QA CAPRIN2 CCL19 CD40 CD74 CDH11 CELF2 CELSR2 CHSY1 CITED2 CLC CLIC3 CLIC5 CPE CRABP1 CREB1 CREB3L2 CSF2RB CST1 CXCL10 CXCL12 CXCL2
CXCL9 CYB5R2 CYP2A6 DAXX DHRS1 DHRS2 DIO1 DLC1 DNAJB6 DPY19L1 DPYSL2 DSE EGFL6 EIF2S3 ELMO1 ENG ENO3 EPB41L3 EREG ESRP1 ETS2 EXT1 F2RL1 FBN1 FBXO11
FGL2 FLT3 FNBP1 FUBP1 FZD2 GABBR1 GAPDH GDPD5 GLT8D2 GNA15 GNAS GOLGA8A GOLGA8H GPSM3 GREB1 GRK5 HHEX HLA-DOB HLA-DPA1 HLA-DQA1 HLA-DRA HNRNPA3 HNRNPH3 HOMER3 HPGD
HSPA2 HYOU1 IKZF1 IL1A IL1B IL1RN IL32 IL7R INHBA INSR IRF8 IRF9 JCHAIN KCNJ2 KLF6 KRT14 KRT18 KRT23 KRT7 LAMP5 LAP3 LGALS3BP LIPG LMNB1 LPCAT4
LXN MAGEA3 MAGEA6 MAOA MAP7 MAPK13 MAPRE2 MARCKSL1 MB MBOAT2 MED14 MFAP5 MOK MPDZ MPO MTMR9 MUC5B MYBL1 MYL2 MYO1D NBPF10 NIT1 NLRP2 NOS3 NOTCH1
NR3C1 NRP1 NUDT9 OFD1 OLFML3 PAFAH1B1 PAK1 PAX5 PBX3 PCP4 PCSK6 PDHA1 PDIA3 PDIA4 PEG3 PERP PHACTR2 PHKA2 PHLDA2 PLAT PLCB4 PLCXD1 PLEK PLXNC1 PNN
PPBP PPIB PPP1R13B PRKCQ PRKX PRNP PSG5 PTGER4 PTGS2 PTHLH RABGAP1L RAMP3 RAP1GAP2 RAPGEF5 RASSF2 RFTN1 RGS5 RPL10 RRBP1 RTN2 SAP18 SEMA5A SERPINB2 SFRP1 SLC16A2
SLC23A2 SLC35D1 SLC35E2B SLC39A8 SLCO3A1 SLCO4A1 SNX1 SNX7 SORL1 SPOCK1 SPRY4 SRSF6 SSH1 STATH STC2 STS TAGLN TARDBP TBC1D2B TCF7L1 TCTA TENT4A TFF1 TFF3 TG
TGFB1 THBD THBS1 THY1 TIA1 TIMM9 TIMP1 TMEM176A TMEM176B TNNT1 TPBG TRAPPC2 TRIM22 TRIM52 USO1 VAMP1 VASP VSNL1 WASHC5 XYLT1 ZBED1
